Organism: Homo sapiens
Source: Enrichr library LINCS L1000 Chem Pert
Set type: genes differentially expressed after treatment with a drug or compound
Resource: https://clue.io/

Up-regulated or higher (56):
- CTBP2 (C-terminal binding protein 2)
- IGKV1-5 (immunoglobulin kappa variable 1-5)
- TAX1BP3 (Tax1 binding protein 3)
- IGLV2-23 (immunoglobulin lambda variable 2-23)
- SORBS1 (sorbin and SH3 domain containing 1)
- PPIC (peptidylprolyl isomerase C)
- ABCC3 (ATP binding cassette subfamily C member 3)
- REG1A (regenerating family member 1 alpha)
- CLCA1 (chloride channel accessory 1)
- MED1 (mediator complex subunit 1)
- S100A10 (S100 calcium binding protein A10)
- SRPX (sushi repeat containing protein X-linked)
- ACTA2 (actin alpha 2, smooth muscle)
- VNN1 (vanin 1)
- SI (sucrase-isomaltase)
- HNMT (histamine N-methyltransferase)
- SESN1 (sestrin 1)
- CEBPA (CCAAT enhancer binding protein alpha)
- IFI44L (interferon induced protein 44 like)
- DHRS7 (dehydrogenase/reductase 7)
- MAGEA12 (MAGE family member A12)
- HOOK2 (hook microtubule tethering protein 2)
- CDH17 (cadherin 17)
- IGHD (immunoglobulin heavy constant delta)
- COQ8A (coenzyme Q8A)
- IFI27 (interferon alpha inducible protein 27)
- CYP3A5 (cytochrome P450 family 3 subfamily A member 5)
- GOLM1 (golgi membrane protein 1)
- TBC1D16 (TBC1 domain family member 16)
- CALML4 (calmodulin like 4)
- HERPUD1 (homocysteine inducible ER protein with ubiquitin like domain 1)
- SEMA6A (semaphorin 6A)
- TMC5 (transmembrane channel like 5)
- AGR2 (anterior gradient 2, protein disulphide isomerase family member)
- MT1X (metallothionein 1X)
- REG3A (regenerating family member 3 alpha)
- MFAP5 (microfibril associated protein 5)
- HMOX1 (heme oxygenase 1)
- PPFIBP2 (PPFIB scaffold protein 2)
- SRC (SRC proto-oncogene, non-receptor tyrosine kinase)
- AOC1 (amine oxidase copper containing 1)
- SQSTM1 (sequestosome 1)
- DMBT1 (deleted in malignant brain tumors 1)
- PLPP1 (phospholipid phosphatase 1)
- SOX4 (SRY-box transcription factor 4)
- ANPEP (alanyl aminopeptidase, membrane)
- STAT3 (signal transducer and activator of transcription 3)
- KRT20 (keratin 20)
- SLC27A3 (solute carrier family 27 member 3)
- RAP1GAP (RAP1 GTPase activating protein)
- SEL1L3 (SEL1L family member 3)
- INAVA (innate immunity activator)
- FCGBP (Fc gamma binding protein)
- SCP2 (sterol carrier protein 2)
- ATP9A (ATPase phospholipid transporting 9A)
- ADD3 (adducin 3)

Down-regulated or lower (37):
CSTA, KRT17, PXMP2, SCD5, PSTPIP2, FOSL1, REEP1, AREG, IGF2BP3, HSD17B6, RGS2, MAPT, TFPI2, RBP1, VSNL1, DHRS2, DST, CAV1, TIPARP, SORBS2, TSPAN5, MSLN, ARL4C, TGFA, TNFRSF12A,
SCARB2, SPARC, DUSP6, PAICS, EIF5A, TWF1, GAL, S100A2, DKK3, TFAP2B, GLUL, TMEM158

Set: LJP007 HT29 24H-ibrutinib-10
